Organism: Homo sapiens
Source: Harmonizome dataset CM4AI KOLF21J CRISPRi Gene Perturbation Atlas
Set type: gene perturbation
Association: gene-gene perturbation associations by differential expression of gene A following perturbation of gene B
Measurement: gene expression by RNA-seq

Increased expression (230):
PGM5, EPHA3, OCM, PKD2L1, SLC31A2, FBLN7, PCDH17, DSPP, ALDH1L1, LAIR1, TMEM176B, LGSN, FAM131C, BLNK, HSD3B7, KCNS1, ASB18, ZNF792, SVOPL, YPEL4, SLC25A45, SPINK14, NPM2, LRRTM1, CXorf58,
CLCN1, SLC27A4, TBC1D26, POTEJ, DNAH2, PSPN, ZMYND15, BTLA, MYO7A, LMO1, SLC25A41, SH2D7, NLRP9, NXPH4, OR10A2, FETUB, ZEB2, BMP8B, TRIM17, VDR, OLIG2, GSG1, BHLHE40, SNRNP25, TDRD6,
FSCN3, KCNIP3, CRX, SOWAHB, DLL4, CA2, SIGLEC9, TUBB1, TUBB8, SSTR5, CIITA, SHCBP1L, GIMAP5, ALPK2, ARHGEF16, UBE2N, MUC20, FAM240C, NECTIN4, GOLGA6L7, UNC93A, FMO2, ABCC12, TMPRSS4, ZNF446,
GATA3, CSF1, GGTA1, SLURP2, DEPP1, RPS21-DT, CSP2, DUSP13B, PRRT1B, NPIPA6, SPAAR, DEFB131A, DNAAF6, RNF227, PCDHGC3, GPR85, LOC390937, TAS2R31, FPR3, SYCP2, ATP6V1B1, CRYAB, STKLD1, DNAJC5G, OR52H1,
ATP13A5, ATP13A4, FOXD1, SBSN, DNASE2B, ING1, ACTA1, SCN10A, FBXO44, CLDN5, CCDC15, GDA, CABP4, CAMKK1, RIBC1, MAGEB17, KRT15, P2RX7, C17orf107, SLC25A52, VAX2, IGFBP7, FOSB, C3orf49, FGF17,
NAV2, VTCN1, PIK3C2G, SP100, TMIGD3, ABHD3, ABHD2, TCEA3, CST1, RBBP8NL, ADAP1, TSPAN19, GLT8D1, IL26, ETV3L, SLC17A3, GOLGA8N, ORM2, MOG, GRK7, ETNPPL, DPRX, TMEM204, ISL1, CYP26B1,
SAMD7, PLCD4, LAMP3, CEACAM21, MMP10, SPX, RAB7B, SLC37A2, NLRP3, LOXL4, ICAM2, FAM81B, LDHC, MNX1, AMPD1, PFKFB1, CD38, CCDC83, TMC2, TGM2, ST8SIA4, ZBED6, MYO16, CACNA2D4, SYTL5,
A1CF, AGBL1, CHRNA10, LGALS9, BTBD19, GPR78, SLCO1C1, RNASE6, AGBL4, TIGD6, EID3, SGK2, CXCL17, TMIGD2, SHISA7, CLK1, ADGRG3, TOMM5, NFYC, KIAA0319L, BLOC1S1, RNF185, H4C11, BCL2L10, INSL3,
WNT3, CTCF, PSMD7, PWWP3A, FDXR, PGAM5, MARS1, SFXN5, HCN4, MT1F, NAA20, ZNF667, TMED10, DIXDC1, FRRS1, USP24, UBE2T, GTF3C5, RBFOX3, UCK1, DHRSX, TSPYL5, ELOVL1, SLFN12, PRRX2,
KIAA1958, MRPL58, DNAJC16, ADGRG6, TRIR

Decreased expression (135):
MX2, TMEM229B, LRP2, SHE, ZBBX, LRRC37A, RWDD2B, CCR10, RGS2, ASPG, FYRD1, TEF, CCDC68, PLEKHB1, CA7, SLC25A20, GJB5, GLIS1, PSMF1, KLLN, TP53TG5, TMC8, TSHZ1, TRIM46, HBEGF,
CPB2, IFNAR2, GFRA2, EXO5, SLC1A2, PYCR3, PRXL2B, MYORG, PWWP3B, TEKTIP1, ATP5MGL, TMEM225B, DNAAF19, FAM186B, TFEB, FAM178B, IZUMO3, CDH6, ARAP2, FA2H, ATP6V0E1, OAS3, TFPT, PCDHB10, SLC25A18,
PRH1-TAS2R14, IGFBP3, ATP6V0C, ZNF624, FGF18, SSUH2, LIMCH1, IFI16, AK2, DCLK3, HSD17B12, IER5L, PCF11, MIEF2, C8orf58, L3MBTL3, ANTXR1, POU3F4, CCDC80, TPH2, RAB27B, CD200R1, IGSF6, TCTA, PDSS1,
DCAF17, FUCA1, MROH7, ECSCR, LMO7, CCDC30, LXN, ZNF517, YWHAE, ANKAR, RWDD1, GRAMD1C, ARHGAP1, HEMK2, TIA1, BSG, GFPT1, MRPS25, NDUFAF2, CLASP2, ZNF518A, PSPC1, PEX13, IARS2, HSD17B6,
ADORA2A, DHX34, FAM184A, WDR25, VCPKMT, MYG1, ACAT2, PPM1N, TFAP2E, BIN3, SLC14A2, TMC5, CDC73, ZNF572, PRIMA1, ASXL3, ABCB1, CASKIN1, SLC2A13, ZNF597, CIDEB, PHC2, ZNF507, UTP20, PSD,
DNAH3, GGPS1, TEC, NAAA, ROMO1, NCBP2, KCNJ6, TOP3B, LSG1, C1GALT1

Gene list: EXOC8
exocyst complex component 8.  (NCBI Entrez Gene Database, 149371)
